BRD-K46211110
Homo sapiens, Harmonizome dataset LINCS L1000 CMAP Chemical Perturbation Consensus Signatures

Set type: small molecule perturbation
Association: gene-small molecule associations by differential expression of gene following small molecule perturbation
Measurement: gene expression by L1000 assay

Increased expression (6):
- SLC25A17 (solute carrier family 25 member 17)
- CENPM (centromere protein M)
- IL7 (interleukin 7)
- KATNBL1 (katanin regulatory subunit B1 like 1)
- IL15 (interleukin 15)
- SEC22A (SEC22 homolog A, vesicle trafficking protein)

Decreased expression (5):
GNAS FLII IL1RAPL2 PARP6 ST8SIA5
